Organism: Homo sapiens
Source: Harmonizome dataset Tahoe Therapeutics Tahoe 100M Perturbation Atlas
Set type: drug perturbation
Association: gene-drug perturbation associations by differential expression of gene following drug perturbation
Measurement: gene expression by RNA-seq

Increased expression (100):
- COL11A1 (collagen type XI alpha 1 chain)
- HDAC9 (histone deacetylase 9)
- HSP90AA1 (heat shock protein 90 alpha family class A member 1)
- SRP54 (signal recognition particle 54)
- KMT2E (lysine methyltransferase 2E (inactive))
- PCLO (piccolo presynaptic cytomatrix protein)
- RPS8 (ribosomal protein S8)
- JMJD1C (jumonji domain containing 1C)
- KMT2C (lysine methyltransferase 2C)
- ZEB2 (zinc finger E-box binding homeobox 2)
- CADM2 (cell adhesion molecule 2)
- FNDC3A (fibronectin type III domain containing 3A)
- PNISR (PNN interacting serine and arginine rich protein)
- RPS16 (ribosomal protein S16)
- GPBP1 (GC-rich promoter binding protein 1)
- PRRC2C (proline rich coiled-coil 2C)
- B2M (beta-2-microglobulin)
- SNX3 (sorting nexin 3)
- CSNK1A1 (casein kinase 1 alpha 1)
- RPL37A (ribosomal protein L37a)
- BMPR2 (bone morphogenetic protein receptor type 2)
- FNDC3B (fibronectin type III domain containing 3B)
- KIF21A (kinesin family member 21A)
- HNRNPC (heterogeneous nuclear ribonucleoprotein C)
- HSP90AB1 (heat shock protein 90 alpha family class B member 1)
- ISG15 (ISG15 ubiquitin like modifier)
- APLP2 (amyloid beta precursor like protein 2)
- RPS12 (ribosomal protein S12)
- CDC73 (cell division cycle 73)
- PPP1R12A (protein phosphatase 1 regulatory subunit 12A)
- SNX6 (sorting nexin 6)
- NFAT5 (nuclear factor of activated T cells 5)
- CHD1 (chromodomain helicase DNA binding protein 1)
- UACA (uveal autoantigen with coiled-coil domains and ankyrin repeats)
- RPL26 (ribosomal protein L26)
- PCDH18 (protocadherin 18)
- MAP4K4 (mitogen-activated protein kinase kinase kinase kinase 4)
- RPS3 (ribosomal protein S3)
- BRD2 (bromodomain containing 2)
- FOXO1 (forkhead box O1)
- NTM (neurotrimin)
- GLS2 (glutaminase 2)
- RAPGEF2 (Rap guanine nucleotide exchange factor 2)
- ITSN2 (intersectin 2)
- HYOU1 (hypoxia up-regulated 1)
- GOLPH3 (golgi phosphoprotein 3)
- GARS1 (glycyl-tRNA synthetase 1)
- KDM6A (lysine demethylase 6A)
- RNASEH2A (ribonuclease H2 subunit A)
- HIVEP2 (HIVEP zinc finger 2)
- RPL23 (ribosomal protein L23)
- FMNL2 (formin like 2)
- ANKRD33B (ankyrin repeat domain 33B)
- PEG10 (paternally expressed 10)
- RPS6 (ribosomal protein S6)
- PCCA (propionyl-CoA carboxylase subunit alpha)
- MYO6 (myosin VI)
- ASCC3 (activating signal cointegrator 1 complex subunit 3)
- PLPP1 (phospholipid phosphatase 1)
- VRK2 (VRK serine/threonine kinase 2)
- EEF2 (eukaryotic translation elongation factor 2)
- RPL9 (ribosomal protein L9)
- ZFP36L1 (ZFP36 like 1 zinc finger CCCH-type)
- IWS1 (interacts with SUPT6H, CTD assembly factor 1)
- B4GALT5 (beta-1,4-galactosyltransferase 5)
- WWC2 (WW and C2 domain containing 2)
- NDUFS4 (NADH:ubiquinone oxidoreductase subunit S4)
- NFKBIA (NFKB inhibitor alpha)
- LPIN2 (lipin 2)
- PRTG (protogenin)
- ERBIN (erbb2 interacting protein)
- EPRS1 (glutamyl-prolyl-tRNA synthetase 1)
- MIER1 (MIER1 transcriptional regulator)
- PRKD1 (protein kinase D1)
- DDIT4 (DNA damage inducible transcript 4)
- AKAP9 (A-kinase anchoring protein 9)
- LAMP2 (lysosome associated membrane protein 2)
- IGF2BP3 (insulin like growth factor 2 mRNA binding protein 3)
- HCN1 (hyperpolarization activated cyclic nucleotide gated potassium channel 1)
- RIMS2 (regulating synaptic membrane exocytosis 2)
- RPS2 (ribosomal protein S2)
- NSD1 (nuclear receptor binding SET domain protein 1)
- CAMTA1 (calmodulin binding transcription activator 1)
- SENP6 (SUMO specific peptidase 6)
- RPS27 (ribosomal protein S27)
- SETD5 (SET domain containing 5)
- ARID1A (AT-rich interaction domain 1A)
- MIDEAS (mitotic deacetylase associated SANT domain protein)
- TMEM87A (transmembrane protein 87A)
- MCL1 (MCL1 apoptosis regulator, BCL2 family member)
- YARS1 (tyrosyl-tRNA synthetase 1)
- RANBP9 (RAN binding protein 9)
- WSB1 (WD repeat and SOCS box containing 1)
- TNRC18 (trinucleotide repeat containing 18)
- TAOK3 (TAO kinase 3)
- RPL12 (ribosomal protein L12)
- PUM1 (pumilio RNA binding family member 1)
- CSRNP3 (cysteine and serine rich nuclear protein 3)
- HNRNPR (heterogeneous nuclear ribonucleoprotein R)
- ZCCHC7 (zinc finger CCHC-type containing 7)

Decreased expression (100):
IMMP2L, ACTG1, DST, TENM3, THBS1, AHNAK, COL5A2, TOP2A, NCAM2, BACH2, H1-0, ARL6IP1, ADGRL2, NUCKS1, EMP1, LOC112694756, ACTR2, G2E3, ERBB4, TMSB4X, TPX2, MKI67, MRPS30, KIF4A, CCN2,
DEK, HS6ST2, GPC3, CENPE, PGK1, CENPF, PRELID2, COL1A2, HMGB1, ZFPM2, GAPDH, PAICS, BPTF, SGO2, CDH10, TXNRD1, RPS21, PRR11, RAD21, RTN4, SAMD4B, CCT6A, HBP1, IGF1R, TTK,
MARCKS, PDE4D, CUL3, ZNF385D, UBC, ARHGAP15, IQGAP1, ITGB1, FOXP2, PCDH7, RBM39, RAI1, AGTPBP1, HSPA4, TBC1D22A, CDH4, SIK2, VCL, CDK12, ST13, DIAPH3, CHD4, CABLES1, COLGALT2, CXADR,
AP3B1, GLI3, COL3A1, SLC30A8, WDR70, RPL35A, PPP2CA, NPAS3, PLS3, TPM4, HMGA2, HNRNPL, YBX1, PARP1, MDK, SPDYA, EXOC4, STAU2, GOLGB1, ROBO1, FUBP1, ABI2, TMED10, EXOC2, SSR3

Set: Everolimus_NCI-H661
Everolimus perturbation in NCI-H661 cell line (Tahoe Therapeutics)
